Set: BCL2L14
Species: Homo sapiens
Database: Harmonizome dataset LINCS L1000 CMAP CRISPR Knockout Consensus Signatures
Description: BCL2-like 14 (apoptosis facilitator). The protein encoded by this gene belongs to the BCL2 protein family. BCL2 family members form hetero- or homodimers and act as anti- or pro-apoptotic regulators that are involved in a wide variety of cellular activities. Overexpression of this gene has been shown to induce apoptosis in cells. Three alternatively spliced transcript variants encoding two distinct isoforms have been reported for this gene. [provided by RefSeq, May 2009] (NCBI Entrez Gene Database, 79370)
Link: https://ncbi.nlm.nih.gov/gene/79370
Set type: gene perturbation
Association: gene-gene associations by differential expression of gene A following perturbation of gene B
Measurement: gene expression by L1000 assay

Increased expression (249):
TM4SF1, RPS4Y1, KRT19, POSTN, AKR1C3, SLC38A1, ADO, ALDH1A1, PLAAT3, AGT, GNAS, NRCAM, BMP4, HSPA1A, RCAN2, ARPP19, UCHL1, EGR2, FN1, MAP7, SCRG1, MAGEA3, NEAT1, FABP5, PEG10,
SCG5, STK26, SPINK1, CRYAB, PLA2G2A, PCP4, CDC20, CALCA, HS2ST1, MEN1, SSBP2, MXRA5, HERPUD1, FMOD, PTP4A3, PLK2, GCNT3, MRPS30, MLLT11, PLLP, FHL1, CHIC2, ELN, DKK1, ADGRG2,
MAGEA12, MFAP5, GUSBP3, AKR1C1, IGFBP6, CP, ZNF706, NAMPT, FAM30A, SCGN, AGAP1, TENT5A, PMP22, DUSP2, AKR1C2, TIMM17B, TYMS, MYOF, TIMP3, PROM1, INAVA, TCTA, SLC2A3, SPINK2, ATP8B1,
HMOX1, TXN, ABCB1, SPATA20, CDA, TXLNA, PDE4DIP, GPX3, APOD, KCNE4, DYNLL1, KRT18, TPD52L1, CD14, ACAA2, SYNM, HSPB8, CHGB, AGPAT2, ANGPT1, CYBA, CCL2, ARID4A, S100A11, ASNS,
PTGIS, MYO5C, SLC20A1, IGHMBP2, BEX1, ANKRD10, GABRE, ACTC1, ID2, PCLAF, REC8, GRK5, G0S2, SMAD7, SPRY2, TFF2, NAV3, NECTIN3, TAX1BP3, IFI44L, TUBB2B, MGP, RBM47, ID1, VPS4B,
CPE, PLPP2, COL9A3, LAMB1, IFIT1, LGALS4, PARP12, REG1A, DPYSL2, TTN, TPD52, GATA6, ATP1A2, PTGS2, HSD17B2, GSN, SLC2A6, COX17, AKR1B10, DCHS1, GOLPH3, NID2, NFASC, EMP1, TPPP3,
EIF1AY, CD163, PFDN4, PPP1CA, AHR, TMEM70, JMJD1C, MFAP4, FBXO2, GSR, FUT8, CHI3L1, BGN, KIF1A, LGALS3BP, GNA11, ZEB2, CDH11, PLEKHB1, AURKB, IFIT3, HAUS2, LRP8, TSPAN8, DUSP5,
CLCN4, ANKRD36, MATN2, PTK2B, OGT, RHOBTB3, SGCE, PDGFRA, ARHGEF3, TARS1, C1QB, FGG, E2F5, IFI6, KCTD14, ARMCX3, PIEZO2, MMP2, AOPEP, APH1A, TFF3, AFP, SLC1A3, CX3CR1, MYC,
CD320, MXRA7, CCNG2, KRT8, COX6C, CDKN1A, YWHAH, OR7E14P, PHACTR2, LPAR1, RAB8A, CPT1A, COLEC12, LEF1, TBC1D12, NPTN, MAOB, SS18, TLR4, PTN, KDM5D, CPB1, JAKMIP2, SORBS1, CKM,
ZDHHC13, ASS1, RABGGTB, GPX2, APOB, PGGHG, PPFIA1, ST18, NOTCH2NLA, GRK2, MB, GAL, NPC1, EPB41L3, SOWAHC, NOTCH1, AGR2, SC5D, CTSZ, REEP1, TMEM185B, VIL1, DDR2, GPC3

Decreased expression (250):
DAXX, ARG1, ERAP2, S100A7, RNF167, MBOAT7, BPHL, RFNG, MPO, SPARC, S100A9, LTB, BANK1, SDC1, HSPB1, CSGALNACT1, FIS1, DIRAS3, WNT5A, TMEM45A, DNAJA3, NRN1, PON2, ECI2, AQP3,
CSTA, HAL, BIRC3, PRG2, IL7R, MMP12, MS4A3, AQP9, CDH3, ALDH5A1, RLIG1, DEFA4, ACP3, HLA-DOB, XPO7, S100A8, XIC, CCL5, RXYLT1, SLC4A1, TTC3, NT5E, SLC5A6, WASHC4, ARNT2,
DCXR, MS4A1, GPX1, CD40, HCRT, CYP4B1, GUCY2C, CLC, BCHE, ADAT1, MMP9, EIF3D, ALDH6A1, UBE2E3, TMT1A, SRGN, DPYS, CBR3, CLCA2, P4HA1, FHOD3, CXCL12, COL18A1, PTK2, CD27,
GYPC, CYP4F3, BPI, UBE2J1, RNF187, STOM, CDK14, PI3, S100A2, RNASE6, RPP40, RNF144A, AHSP, BTK, RAB38, CCT4, CAMK2N1, EIF4B, BCL11A, TRMT13, EIF3G, FBXO28, ALCAM, CSF2RB, NFATC3,
DHTKD1, NVL, AGPAT1, S100A12, ST13, AKR7A2, CTSK, TBX3, LORICRIN, EIF2AK2, DCUN1D4, LAMP3, SLC2A4RG, CDH1, ATP5MC2, CYP4A11, ZNF395, TCN1, CST6, MYCL, AK4, MNDA, ROBO1, IMPDH2, SCGB1A1,
LSM2, AGTR1, SEMA3C, PEX6, MME, ATOX1, CST7, SLC22A4, GALNT11, SOCS2, ABCA12, GABARAPL2, TMEM204, ERGIC3, PDE4B, HLA-DMB, SERPINB3, NDRG2, KRT81, CRELD2, HMGA1, TAPBP, PRAME, RPS6KA2, CLDN8,
FGFR3, PSPC1, ZBTB18, PID1, RNASET2, DENND2B, CD1C, MSMB, DSG1, TM7SF2, HSPA4, G6PC1, RGL2, CEBPA, KIF18A, PCLO, GPI, TBC1D9, SERPINB7, DSC1, ERI2, CPS1, APOC2, TCF25, GATD3,
KRT6A, HBB, PTGES, BAG6, LYZ, PPP3CB, TOP1, NUDT9, CETN2, ALDOB, TBC1D15, LST1, HSD17B6, SELL, DPH5, AFM, VEGFC, CAV2, FGF2, LTA4H, ACP5, PACSIN2, FMO3, LDLRAP1, KCNN4,
SLC1A1, PADI2, BID, KCNJ15, PCYOX1, LYRM4, GRAMD1C, HDLBP, NEDD9, DRC9, AMMECR1, NGRN, CLPB, SEC13, PAK1, VKORC1, HLA-DQA1, PIEZO1, POPDC3, CCNB1IP1, ALAS2, ACSM3, NMRK1, SSR1, PLG,
ADH1A, PAH, CSDE1, LINC00623, C6orf62, FGFR2, PF4, SLC16A1, TMED9, SEMA4C, CX3CL1, TFR2, ADRA2A, TMCC2, RPA2, MMP8, NCF4, CEACAM8, CYRIA, MRPS18B, FMO5, CAND1, MTHFD1, TIA1, LYPD3
